Gene set: BRD-K35407043
Species: Homo sapiens
Database: Harmonizome dataset LINCS L1000 CMAP Chemical Perturbation Consensus Signatures
Set type: small molecule perturbation
Association: gene-small molecule associations by differential expression of gene following small molecule perturbation
Measurement: gene expression by L1000 assay

Increased expression (255):
MYCBP2, PRSS23, UBE4A, GM2A, GGNBP2, SEMA5A, ZNF211, CSNK2A2, RORA, CA5B, ZBTB5, STX3, CSPP1, ADNP2, USP16, RNF6, RALGAPB, TAOK3, TRIM66, BECN1, NPC1, FLRT1, PIKFYVE, PIK3R3, SPP1,
ZNF606, FEM1C, SETD2, HECA, FOXO3, ENPEP, TRIM62, BRAF, GOLGA8H, CHD8, OTUD3, GATA2, PPM1A, CELF1, ZNF506, FGD6, ANKHD1, LPGAT1, ASAH1, TARP, NCOA3, TSGA10, ATP1B1, COL21A1, RBBP6,
TAX1BP1, SNRK, GARS1, TRAK2, POLR1D, SEPHS2, NME5, RPS6KA5, MCM9, SAT1, RELN, HEY2, PARN, CIT, CEACAM1, KIF3A, ZFC3H1, HSPB8, EEF1A1, KHDRBS1, HTATSF1, SNX10, SHANK2, PRDM10, DNAI4,
GATA3, EBLN2, MAN2A2, HSF2, RNF38, PLEKHO2, RBBP8, PHKA2, ATXN7, DKFZP586I1420, SNX1, GRAMD1C, MCM3AP, UVRAG, DCLK1, CHD7, TTC21B, CENPU, ZDHHC11, USP47, CDK8, C2CD2, ZFYVE9, SLC24A3, CLUHP3,
RAPGEF2, PSME4, STK26, WDR26, DDX43, MED23, CCDC186, LAMA1, CALCOCO2, MFAP3L, DNAI7, HECTD4, RND1, DPP6, DHX40, THAP9-AS1, CYFIP2, GDF15, LEF1, DYNC1H1, SRPK2, SCUBE2, TMEM87A, USP20, IP6K2,
ZSCAN32, SEC24B, GCLC, BAMBI, NEMP1, SPATA2, ZMPSTE24, WEE1, HNRNPA1, KLHL24, ABCC5, KCNE4, SLC39A6, ASMTL, RPGR, SUZ12, SYT11, CCP110, ZNF34, EIF1, CEP350, DUSP14, PNN, SYF2, NUP58,
FOXJ3, GNAZ, INSR, ADAMTS9, KDM7A, ZNF267, PGR, SAP18, CHIA, PTGS1, HDC, TRANK1, SPDEF, INSIG1, CTSH, CDH3, KATNA1, ZNF516, TRIM33, CNNM4, NBPF10, TMEM41B, ANGPTL4, GPNMB, BACH2,
GPER1, VWA5A, RALGAPA1, GPM6B, WIPF2, GP1BA, MARF1, ZC3HAV1, CNOT1, ANKMY2, CYP11B2, ADPGK, TBK1, GJA4, MX1, TEKT2, MBNL2, RBM15, TPT1, EGOT, SLC1A6, EPS8, CRY1, TOP1, STOM,
NCAM1, DCP1A, PDK3, KAT6A, PSPC1, ESR1, MON2, KLHDC10, TPPP3, OSTM1, PPP1R9A, TRIP12, THOC2, HERC6, ZNF165, RSAD2, HLA-DOB, AMFR, PMM1, PAK3, SETD1B, GID8, SUCO, FAM149A, CDS1,
HPS1, BPGM, MTMR3, ZNF45, GNB5, CCDC28A, FAT1, RPL31, ERCC3, COQ10B, DRC9, WDR44, PCTP, OGA, SAFB2, TLR3, TENT5A, CADPS2, YTHDF2, NEK11, CCNG2, TFIP11, SRP54, HMGN3, RIPK1,
ANKRD36, EFHC2, ATG2A, PSMC1, ZNF3

Decreased expression (339):
DLGAP5, KLHDC3, NREP, NHERF2, COL8A1, PFN1, HTR1D, RAD51D, PRR16, TP53, CDH8, KRT12, UBL4A, MRPL2, EDIL3, MYH13, RARA, CDK4, GNG4, MYL9, KRTAP1-1, CAVIN1, BANF1, BYSL, CNPY3,
LCT, NABP2, DHODH, YWHAE, GPR39, ASB9, KPTN, PTMS, DRG2, RTL8C, GLP2R, ROGDI, GCNT4, JUNB, AKIP1, TAF7L, PRR4, RSPH6A, FPGS, CAMK4, SENP3, GRWD1, MRPS18B, GNRH2, MPDU1,
EFCC1, CDC123, RNASEH2A, SSTR1, COA7, H2BC11, VEGFB, DDX19A, FOXD1, MAPRE3, EGFL7, PPP1R14B, PRPS1, KRT35, DDX51, SPRYD7, CACNA2D1, LPO, GAMT, MUSK, MSI1, SUPT3H, TPM4, TTLL12, SMR3A,
DNASE1L1, CRYBA4, PACS1, ADRB1, RHO, GATA4, NAA10, SH3TC1, MRPS18A, VPS72, TSPAN2, OTUD7B, BDNF, RPP40, ZXDB, ZC4H2, MMACHC, TGFB1I1, PCDHGA1, RAD51B, TNFRSF4, RTL8A, PRICKLE3, GABRR2, FOXE1,
TIMM8A, VIL1, RBBP9, IVD, IFNGR2, ARF3, LLGL1, POU4F3, UTP25, ROBO3, TBC1D29P, LRIT1, UTS2, MEA1, KCNC4, NIP7, CCDC134, LY6H, RIPOR1, GUCY2C, HEMK2, FHL3, DPYD, BPY2, ASPHD1,
HOXD12, KCNB2, RAB3B, HTR7, PDLIM7, TPM2, VPS52, CELP, C8orf33, IL17RC, TBCC, JPH3, CAPZB, BMP10, THOC6, AP1S1, U2AF2, RBMS3, FANCE, POU6F2, MAPKAP1, ERI3, BFSP1, GLRA2, TNNI3K,
FOXRED2, FKBP1A, RASA3, HMGCS2, PPP1R3A, BPNT1, MECR, CDKN2B, PKD1L1-AS1, TIMM50, SMCO4, BCKDK, GSTM1, SIRT5, PSMG1, DSG2, ANTXR1, GSTM2, NEUROG2, DDC, TSPAN8, TAF1B, GREM2, G6PC3, GLIPR1,
IDH3G, CHRM3, HAPLN1, OR10C1, OPRM1, SLC25A21, GABRR1, USP27X, TRIM16, KLK15, USP49, FAM3A, IMPG2, MPV17, WNT10B, CMA1, SPMAP2, PITX1, QTGAL, SDAD1, COL4A2, HSD17B8, CDC42EP1, NPC1L1, ANTKMT,
PEA15, NTF3, CCAR2, EHMT1, VHL, SURF2, PXDN, COL19A1, GLRA1, ELOA2, BFSP2, PDC, BRSK2, CACNA1S, EIF2B3, CRYGA, ZFP69B, EXOSC2, SLC4A10, ALKBH4, SLC10A3, ODAM, TBXAS1, CRYBA2, LRRC75B,
GRTP1, PAGE1, PAK4, MRPL19, MLLT1, SLC29A1, PRMT1, DLGAP4, TUB, ALPP, JAM2, ICAM3, HS3ST3B1, KCNH6, TFF2, PDLIM1, ARRB1, UROS, LMO1, LINC00939, PGAP6, SLC2A4RG, PAFAH1B1, ECHDC1, HCRTR1,
MYBBP1A, FGF22, MRPL9, PRB4, SHANK1, GRPR, NEUROG1, PNPO, PTPN21, LAGE3, TOM1L2, WDR12, SUMO3, ACTL6A, PRDX2, CAMKMT, SNAI1, DOT1L, SARDH, POLR2J2, VGLL3, TEX13A, CORO2A, TBR1, CCR3,
LPAR4, NEUROD1, SOX14, PDCD1LG2, UCK2, SOX1, TRMT1, ARSL, SPATA31F2P, PURG, SMYD5, FKRP, GCDH, MTMR7, NDUFA2, PTPRJ, NR1I3, TFAP2A, CACNA1F, IGFBP4, CYC1, SCMH1, KHDRBS2, FANCA, KRTAP9-9,
MYH4, FEZF2, CMKLR2, SLC39A4, ENSA, CTPS1, APRT, POLR3D, MCPH1, PDE11A, NDUFAF7, TSEN2, STRN4, FTSJ1, CD302, CAPNS1, CHRNA4, ONECUT2, DDX31, ERC2, ZNF749, VAC14, FXN, SBNO2, RNF5,
CDA, GGCX, ANKRD53, CDKN2A, MPG, PMF1, PCDHGA3, TNS4, CRX, CCDC90B, HIVEP3, ZFPL1, FARSA, NDST1
